Gene list: ROCK2 knockdown 96h PC3
Species: Homo sapiens
Database: Enrichr library L1000 Kinase and GPCR Perturbations
Set type: genes differentially expressed after knockdown, knockout, mutation or overexpression of the named gene
Resource: https://clue.io/

Up-regulated or higher (300):
ABCB9, ACHE, ACKR5, ACTG1, ADAM18, ADAM20, ADAM7, ADAMTS13, ADM2, AGFG1, AGFG2, AGRP, ALG3, ALOX12B, AMELY, APOL5, ARMC7, ARR3, ATP5F1B, ATXN3L, ATXN8OS, AXIN1, BACH1, BRD7P3, C1orf50,
CARD14, CBL, CCDC106, CCDC28B, CCDC33, CCR4, CD300A, CD300C, CD47, CDK5RAP1, CDX4, CEACAM3, CELF3, CFAP410, CFAP74, CHRNB3, CHST10, CHST5, CLEC16A, CLEC4M, CLTB, CLUL1, CNDP2, COLQ, COPE,
CPEB3, CRADD, CRISP1, CRYBB3, CT55, CTIF, CYP19A1, CYP2A7P1, CYP2U1, DCAF8, DDX4, DKFZP434A062, DNAJC22, DOK3, DRC3, DUX1, E2F6, EFCAB6, EIF2B1, EPB41L4A-DT, ERO1B, ESRRB, EXTL1, FBXO9, FBXW10B,
FCGR1A, FCN2, FETUB, FKBP8, FLJ20712, G6PC2, GABRR1, GBX1, GDAP2, GGTLC2, GIPR, GNAT1, GNPTAB, GPATCH2L, GPR12, GPR31, GPR35, GPX5, GRIK4, GRIN1, GRIN2B, GRIP1, GRK1, GRM8, H2BC13,
H2BC15, HAAO, HCN4, HEYL, HIC1, HLA-DOA, HLA-DRB4, HMHB1, HOXA2, HRH3, HS3ST3B1, HTR6, HYAL4, HYDIN, ID2B, IFNA10, IFNA7, IFNW1, IL10, IL17A, IL27RA, IL36R, ITGAM, JAK3, KCNAB2,
KCNC4, KEAP1, KIF26B, KIR3DS1, KLF17P1, KLK14, KLKB1, KRT19P2, KRT32, LFNG, LILRA5, LILRB2, LINC00474, LOC100128640, LOC100131298, LOC155060, LOC644450, LOC730227, LPAL2, LYZL6, MAGEA11, MAP2K7, MARS1, MBNL3, MBOAT7,
MCM3AP, MEGF9, MINK1, MIP, MPPED1, MRM1, MTMR1, MUC3A, NCDN, NDUFAF5, NEU2, NEU3, NEURL1, NEUROD4, NIPAL3, NR2C2, NSUN3, OCLM, OGFOD2, OR12D2, OR7E19P, PACC1, PAPPA2, PCDHB1, PCSK6,
PCYT1A, PDPR, PDZD7, PEX26, PEX5, PGK2, PHEX, PIGQ, PIK3C2G, PIN1P1, PKDREJ, PLSCR2, PLSCR3, PMFBP1, PPARA, PPP4R4, PRDM11, PRKCG, PRPS1L1, PRSS50, PSG11, PSG3, PSORS1C1, PTGIR, PTPN21,
RAB35, RAI1, RBM19, RDH16, REXO4, RFPL2, RHO, RIMS3, RNASEL, RNF123, RNF17, RNF185, RNF5, ROBO4, RPGRIP1, RPH3AL, RPIA, RPS28, RTL10, RUBCN, RXRB, S1PR2, SAA3P, SART3, SBF1,
SCAP, SEC14L4, SFT2D2, SIRPB1, SLC11A1, SLC25A23, SLC25A44, SLC25A6, SLC28A3, SLC30A4, SLC30A5, SLC38A12, SLC6A7, SLC9A7, SNX17, SP100, SP4, SPATA6L, SPINT3, SSUH2, SUPT7L, TAF6L, TARS1, TAS2R4, TBP,
TBX4, TCIRG1, TFDP3, TFE3, THRA, TIMM17B, TIPARP, TMCO1, TMEM59L, TNIP2, TNK2, TP53AIP1, TREX2, TRIM46, TRIM48, TRIO, TRMT2A, TRPV5, TTC21B, TTC38, UBC, UCN, UCP1, ULK4, URB1,
USP2, USP49, VCX2, VENTX, VPS28, VPS33A, VPS37C, VWA7, WDR4, WDTC1, WWP2, XYLB, YWHAH-AS1, ZBTB40, ZBTB7A, ZFYVE26, ZMIZ2, ZNF134, ZNF154, ZNF324B, ZNF528, ZNF549, ZNF76, ZNF79, ZNRF4

Down-regulated or lower (300):
FAM114A2, LAMB4, HUNK, SPATA31C2, MYF5, GNAT3, FMO6P, STAT5B, HOXA6, MBD2, KCNH1, RPL4, HLCS, PCDHA9, RBP3, MAGI1, MTUS2, HMGB1, RPS20, RPS6, TEF, YTHDC2, CCDC144A, FGF16, KNL1,
HCFC1, CPSF6, SAP130, CEP250, OR1A1, EDA, ATXN7L1, ANKRD53, CORT, TTLL5, BTBD7, FGD1, FGF22, DUSP21, PCDHGA8, FGF20, SNTB2, TLL2, SEMG2, FOXD2, FUT6, NKX6-1, TNN, CFAP43, L2HGDH,
BLVRA, EPHB4, HNRNPA3P1, IL12B, ZFP64, MAGIX, ACOXL, EFNA2, RPL22, PLEKHA1, TMC7, PPP2R5A, SMAD4, ERC2-IT1, DLX6, ZBTB33, MED14, RIF1, H2BC11, BMP8B, FUBP1, KRT35, PCDHB17P, ELP1, SYPL1,
DKFZP547G183, TRBV10-2, NOL10, PABPC1, DAB1, TRPM3, NUP54, AKAP6, FASTKD2, SPRYD7, UBE2D2, LOC257152, TMEM127, FAAP24, IGSF9B, ADRB1, CDK2, DTNB, PYGO1, CYP2F1, RBMY2FP, NAT8B, LOC100131532, VPS53, EDRF1,
CABP5, MOB1A, MRPS11, BCORL1, NOVA2, ORC2, POU4F3, SLC25A30, CNOT4, PDX1, VEZT, MYEF2, POFUT1, HTR7, LAMA4, ORC4, KIF11, TNKS, ZNF592, SHH, DLGAP2, CYSLTR1, IMPG1, AKAP1, CDKL2,
MTMR10, HES2, RPS16, PKLR, S100G, USP53, KRT33B, NOS1, GCNT4, CNOT2, SEPTIN7, PCNP, CRYBG2, NIN, KRTAP5-9, DCC, CHD9, PTGER3, ATG5, OR7A10, NECTIN1, ELOA2, LOC1720, THRB, CASS4,
BRSK2, AQR, BARX1, RXFP3, PDE12, CDKL5, ULK2, GBX2, ZNF440, PRKDC, VHL, FAM224A, SCN8A, KCNA2, RO60, POTEKP, BRF1, NCBP1, RAB40A, POU1F1, OR1A2, OPRM1, CNGB1, GUCY2F, AGBL3,
LRTM1, FRMD1, GFI1B, NOSIP, PPIA, ACSM1, CNTN6, ZSCAN12, SMARCE1, ANP32CP, CDKL1, DYM, RABEP1, IFNA6, CDK13, PBOV1, ELAC1, ALDOA, THAP3, RFC1, SLC5A12, HEXA-AS1, RPS2P45, ASIC2, FOXD3,
TM9SF3, FLJ11292, ZC3H7B, TEX13B, DPH5, ADRA1D, LDB3, POU2F3, PART1, PAXBP1, ACTB, PARVA, SCIN, PLCB2, MGAT3, CRYBA4, SLC25A21, RWDD3, RPL23AP32, SGCD, DMC1, NEUROG3, TDRD1, HMG20B, KIR2DL3,
ST8SIA3, TDRD3, RPL5, ZBTB44, NCR1, ARL2BP, TRMT9B, TUBGCP5, CRHR1, SCN7A, KIAA0586, SIGLEC8, RS1, SNX6, ADRB3, LRRC41, ANKRD36BP2, RPS17, THAP11, PRKN, RAVER2, RFXAP, ADAM3A, DDR1-DT, ZNF221,
SETD2, LCOR, LOC100130331, KLHL27, WAPL, NHLH2, MLL4, LOC100505960, MAG, CNTN2, PCDHA2, KRTAP1-3, SH3GL1, CPNE3, RPS14, GHSR, UNC93A, P4HA2, EP300, CCAR2, KCNJ6, ZNF44, LOC57399, KRTAP2-4, FAM106A,
MBD1, ARMC8, RAP1A, USP22, FZR1, BAG3, DENND5B, SNW1, TCP10L, QPCTL, PLA2R1, ZIC4, TOP3A, LOC51145, POU3F1, PRKAA2, ACSBG1, PURA, CSNK1E, UNC45A, PAX7, CACNB1, KIF1C, PCDHGC3, MUSK
